# E2 24 hrs GSE48989 mcf7:343

Organism: Homo sapiens
Source: Enrichr library MCF7 Perturbations from GEO
Set type: genes differentially expressed in MCF7 cells after a perturbation
Resource: http://www.ncbi.nlm.nih.gov/geo/

Up-regulated or higher (120):
TARS1, IL20, PKIB, EFNB3, NECAB1, IL17RB, RET, RBM24, PRSS23, ZNF275, ZNF695, AREG, LINC00052, ENDOD1, SYTL5, TMEM164, LYAR, TET2, RBP7, RBBP8, GREB1, UTP6, SYCP3, CA12, MYBL1,
TRIP13, RCL1, EBLN2, FABP5P3, ODC1, RALGAPA1, SLC29A1, PARPBP, RERG, WIPF1, MND1, RPP40, PUS7, CIDEB, NRM, CAP2, MARS2, MRPL13, CCDC73, SNX24, SGK3, RP9, RABEPK, TIPARP, MLH1,
MIMS1, SAAL1, CCDC18, NREP, VMO1, DLC1, CXCL12, NR5A2, MCM8, CEP135, RCN1, TMPRSS3, SLC7A11, SH2D5, CENPE, LRRCC1, LIN9, CCDC34, BIRC3, HEY2, KIF21A, MNS1, POU2F1, SLC26A2, AUTS2,
LTV1, DUSP7, JAK2, MYB, NLN, PCP4, ITGA1, SIAH2, HIRIP3, NPY1R, GAL, FHL2, MSMB, RAPGEFL1, IGSF1, ORC6, RIMS4, MARCHF1, CMSS1, EGR3, HPDL, KLF11, PCOLCE2, FJX1, CRY1,
WDR12, ME2, POLE2, PDZK1, BCL2, NKRF, RAB31, UBE2E2, LONRF2, STC2, NMRK1, CEP83, RASGRP1, IMMP2L, ESCO2, GLA, BCOR, SH3D19, LRRC58, C5AR2

Down-regulated or lower (480):
TINCR, HSPA1B, SCYL1, ARF5, HK1, S100A16, H2AC8, GPX1, LRRC26, STRN4, TUFM, ARRB1, DHRS3, VAT1, MLF2, CAPN1, MYDGF, PFKL, KANK3, EFNA1, OAZ1, TMED4, ATG4B, HLA-G, ALDOA,
HM13, SLC2A1, GUSBP15, NDUFA11, H1-4, ZFP36L1, H3C7, TAGLN2, RHOB, H3C11, RALY, BST2, TGOLN2, TPD52L2, LTBP4, SCNN1A, ATP6V0B, TWF2, CLU, RPL18A, COMT, LSS, TMEM259, H3C1, ACSS1,
WBP2, ITPA, LGI2, FOXB1, RPS6KB2, GRN, NDRG1, PNKD, GUSBP1, SHISA5, UPK3B, LOC100130331, CLDN3, H2AC20, COMMD4, RAB1C, MIDN, C12orf57, NDUFS8, CTSB, ALDOAP2, BAG3, PTBP1, BTG2, COX8A,
IFI30, RNF144B, ISG15, LRP10, CST3, SLC44A2, MRPL54, ZDHHC12, P2RY6, KRT8, MRPL28, HSPB1, H4C13, DHPS, UCP2, CYC1, THOC6, UPK3BL1, ZFP36L2, PTTG1IP, YIF1A, SAT2, SARS1, CRABP2, ID3,
PLPPR2, NSFL1C, TMUB1, SZRD1, CIAO2B, MIR492, SNORA64, CHMP4B, BSG, NHERF2, PACSIN3, MAGED2, FBP1, NDUFB7, FKBP8, SNORD33, SSNA1, AGPAT2, GNB2, MRPL38, MT1A, CANT1, S100A13, ARHGEF34P, SNRPB,
RPS9, PPDPF, GPX4, JUNB, UNC13D, KRT19, PTMS, LITAF, MPV17, PPP4C, NEDD8, KLF16, STARD10, HSH2D, CNPY3, LAMTOR1, ELOF1, POLR2L, SULT2B1, TAPBP, HIGD2A, MEF2D, OSR2, RNF126, G6PD,
ATP6AP1, XRCC1, TMED9, PRSS8, TPRG1L, S100A14, RAB1B, EBP, ABHD12, UBE2S, URM1, MSRB1, SNHG32, HLA-C, EZR, CD2BP2, KBTBD11, TERC, WBP1, MIR639, FPGS, GIPC1, PHPT1, SREBF1, ID1,
ARHGDIA, PCGF2, DDR1, H2AC18, SNORD3D, TACSTD2, PSCA, SLC25A42, UQCR11, AP2S1, MRPL27, HOXC12, ELOB, CLDN7, ATP2A3, RPL8, ALAD, NDUFV1, MYG1, RHOD, GFUS, LRCH4, SERF2, SIVA1, MISP,
CBX4, NDUFA13, JDP2, ALKBH7, DAZAP2, RHOC, BANF1, RABAC1, ATP5MC2, MACROD1, CEACAM6, HES1, PRMT1, LY6E, LOXL1, PHB1, IER2, RPS19, RETREG3, CNPPD1, HLA-L, NAA38, TMC4, H1-10, H2AC16,
NOP53, ECH1, ROMO1, TSPAN2, CITED2, CIRBP, GSN, H2AC7, HEXA, TADA3, ELF3, TMED10, PLD3, KLHDC1, H2AC6, APEX1, ERBB2, ROGDI, CDK5, SLC25A5-AS1, ETFB, P2RY2, FAU, HSD17B10, SLC37A4,
HDGF, IFI35, TAX1BP3, SPINT2, GET3, NUBP2, CTDSP2, APRT, ARFGAP2, DUSP4, HMG20B, ARL2, IFI27, TM7SF2, CDC50B, SLC35A4, GSTT1, LAD1, SLC39A11, LMAN2, MRPL41, PGLS, TXN2, MGMT, CSRP1,
ZBTB11-AS1, TRAPPC6A, UBXN1, TMEM208, YPEL3, BCAP31, CD151, SLC50A1, CFL1, RAB3D, LRRC15, RPPH1, PLEK2, SELENOW, CHMP1A, SNORA68, PSMC3, VASP, UPK2, SMDT1, RHBDD2, CD9, OTUB1, SFN, OAS2,
CYP4B1, AIP, FN3K, CRIP2, PPFIBP2, MIR1181, FXYD3, N4BP3, CYBA, TRMT112, H4C5, TSPAN1, ENO1, BAG6, TSC22D3, ATP5F1D, TSPAN14, SLC39A7, CLN6, PMEPA1, NAGK, GUSBP9, RACK1, SLC71A2, KRT81,
ARRDC1, AGAP2, GSTK1, ARF1, LDOC1, GUK1, RNF5, H4C2, FIS1, SARS2, TCF25, TSPAN15, DDAH2, HILPDA, ALDH4A1, H2BC21, SMA4, CTDSP1, DGAT1, CIB1, BRMS1, CLIC3, KLC2, BRK1, IER5L,
TNFRSF12A, MRPS18B, ZC3H12A, LSM7, TIMM17B, HCG4, SNORA71A, CLN3, TPI1, HLA-F, ZG16B, COX6B2, TMEM132A, HERPUD1, SPRYD4, MYADM, PRDX5, DMAC2, PCED1A, PRDM8, TMEM147, LSM4, TEN1, C1orf53, TK1,
VPS28, GET4, H3C13, YIPF2, TFPT, ARPC1B, SPDEF, NPEPL1, RMND5B, ENC1, NRIP3, BCAS1, AKT2, CDKN1A, ERBB3, DCXR, NINJ1, RXRA, SAMD1, LINC01000, GABBR2, MAVS, AQP3, PDXK, STAP2,
GPAA1, SLC29A3, RMRP, PRKCSH, PLEKHM1P1, MRFAP1, G6PC3, SLC25A10, ALKBH6, HLA-B, MT1B, BCL2L1, GABARAP, MCRIP1, MXD4, ITGB6, ABCC3, SKOR2, CCS, NUCB1, ACTG1, CORO1B, CERCAM, MCRS1, KRT80,
TMEM14C, IGHMBP2, RPL18, H2BC7, HACL2, SHMT2, RNF5P1, SLC38A10, MOSPD3, WDR83OS, HSPA1A, TSPY4, SPACDR, LAMTOR4, HMGA1, RPRM, SNX17, PIAS3, LGALS3BP, GRINA, MIF, MBOAT7, AP1S1, SRP9, SLC25A29,
GCHFR, CUTA, IFI6, C19orf53, TMEM205, BBLN, SCAMP2, CYB5R3, H3C8, JUP, LYPD3, CLDN4, PSMC4, SLC25A11, FASN, NOSIP, SQSTM1, PLPP2, PGAM4, SYNGR2, BLOC1S1, LGALS1, PSENEN, CRLF1, ERGIC3,
CA4, HLA-E, AAMP, STRA13, CALML5

Study: GSE48989
